Gene list: CPC005 A549 24H-calyculin a-10.0
Species: Homo sapiens
Database: Enrichr library LINCS L1000 Chem Pert
Set type: genes differentially expressed after treatment with a drug or compound
Resource: https://clue.io/

Up-regulated or higher (123):
COCH, BTF3P11, RASGRP2, ITPR2, DCSTAMP, DMP1, AKAP10, PLSCR2, SLC30A10, NR4A3, CYB561, RFX1, ZNF329, DYRK2, NPAS2, CDKN1C, PLXNA1, IDUA, BAZ2A, PCNA, NR4A2, LAMC3, YME1L1, ZNF148, CLN8,
STRAP, ITGB4, CDV3, PDK3, SMYD3, DDX31, COIL, GABBR2, NREP, TCF12, PGGT1B, OR2J2, CD44, CDC27, XBP1, KIAA0509, PPCDC, APBB2, CA4, MAB21L2, CD24, PPP2R5E, PPFIBP2, SLC29A1, PODXL,
AURKA, GRIN1, RIMS2, ACAA2, L1CAM, APOOL, HEATR1, ITPR3, FBXO7, HADHA, RFPL2, CYP4A11, HUS1, FLOT1, CTBP2, MAP3K7, TLL2, PRPF18, KRT16, PHKB, ANXA11, TAPBPL, NUP42, CLIC4, INVS,
DCAF11, HEG1, ZNF839, KIF18B, CASP1, PTMA, MPP3, HDAC6, ATXN2L, YRDC, FOXC2, COPZ1, IFT74, LRRC41, ABI2, HUNK, KCNK5, PRDM4, PLSCR4, GDI2, ARHGAP25, PPP1R14B, CEP131, KAZALD1, BTBD8,
PTPN21, KIAA0513, NRTN, RGS10, ABCD3, ISL1, HMGA2, LAMP2, ITM2B, BAX, EXO5, IFT20, RACK1, PLXDC1, PPIA, IKBKE, CRLF3, SULT1E1, ZNF407, SLC38A6, NQO2, NRCAM, DDX27

Down-regulated or lower (116):
- AICDA (activation induced cytidine deaminase)
- AKR1C3 (aldo-keto reductase family 1 member C3)
- ALDOB (aldolase, fructose-bisphosphate B)
- AP4E1 (adaptor related protein complex 4 subunit epsilon 1)
- APBA1 (amyloid beta precursor protein binding family A member 1)
- ARHGDIA (Rho GDP dissociation inhibitor alpha)
- ARHGEF2 (Rho/Rac guanine nucleotide exchange factor 2)
- ARPP19 (cAMP regulated phosphoprotein 19)
- ASB4 (ankyrin repeat and SOCS box containing 4)
- ASIC3 (acid sensing ion channel subunit 3)
- ASS1 (argininosuccinate synthase 1)
- ATF4 (activating transcription factor 4)
- ATN1 (atrophin 1)
- ATP6V0E2 (ATPase H+ transporting V0 subunit e2)
- ATXN7L1 (ataxin 7 like 1)
- AURKA (aurora kinase A)
- BABAM2 (BRISC and BRCA1 A complex member 2)
- BEGAIN (brain enriched guanylate kinase associated)
- BGN (biglycan)
- BMP8A (bone morphogenetic protein 8a)
- C14orf93 (chromosome 14 open reading frame 93)
- C19orf53 (chromosome 19 open reading frame 53)
- C9 (complement C9)
- CACNA1I (calcium voltage-gated channel subunit alpha1 I)
- CADM1 (cell adhesion molecule 1)
- CALM2 (calmodulin 2)
- CARD8 (caspase recruitment domain family member 8)
- CASKIN2 (CASK interacting protein 2)
- CASP10 (caspase 10)
- CCDC144A (coiled-coil domain containing 144A)
- CCL18 (C-C motif chemokine ligand 18)
- CCR10 (C-C motif chemokine receptor 10)
- CDKN2A (cyclin dependent kinase inhibitor 2A)
- CEACAM6 (CEA cell adhesion molecule 6)
- CEBPD (CCAAT enhancer binding protein delta)
- CEP135 (centrosomal protein 135)
- CHST3 (carbohydrate sulfotransferase 3)
- CLDN18 (claudin 18)
- CLEC4A (C-type lectin domain family 4 member A)
- CMA1 (chymase 1)
- CNPPD1 (cyclin Pas1/PHO80 domain containing 1)
- COL4A3 (collagen type IV alpha 3 chain)
- CSNK2A2 (casein kinase 2 alpha 2)
- CYP1A1 (cytochrome P450 family 1 subfamily A member 1)
- DAG1 (dystroglycan 1)
- DECR1 (2,4-dienoyl-CoA reductase 1)
- DEPDC1 (DEP domain containing 1)
- DHRS12 (dehydrogenase/reductase 12)
- DHRS2 (dehydrogenase/reductase 2)
- DHX9 (DExH-box helicase 9)
- DLK2 (delta like non-canonical Notch ligand 2)
- DNAH3 (dynein axonemal heavy chain 3)
- DUSP22 (dual specificity phosphatase 22)
- DYNLL1 (dynein light chain LC8-type 1)
- DYRK1B (dual specificity tyrosine phosphorylation regulated kinase 1B)
- DYRK2 (dual specificity tyrosine phosphorylation regulated kinase 2)
- EDDM3B (epididymal protein 3B)
- EPHB6 (EPH receptor B6)
- EPRS1 (glutamyl-prolyl-tRNA synthetase 1)
- ERBB2 (erb-b2 receptor tyrosine kinase 2)
- ESRRA (estrogen related receptor alpha)
- EVA1B (eva-1 homolog B)
- FANCI (FA complementation group I)
- FGFR1 (fibroblast growth factor receptor 1)
- FIS1 (fission, mitochondrial 1)
- FYN (FYN proto-oncogene, Src family tyrosine kinase)
- FZD7 (frizzled class receptor 7)
- GAB2 (GRB2 associated binding protein 2)
- GABRA4 (gamma-aminobutyric acid type A receptor subunit alpha4)
- GAP43 (growth associated protein 43)
- GATA3 (GATA binding protein 3)
- GFAP (glial fibrillary acidic protein)
- GGA1 (golgi associated, gamma adaptin ear containing, ARF binding protein 1)
- GH1 (growth hormone 1)
- GINS2 (GINS complex subunit 2)
- GPLD1 (glycosylphosphatidylinositol specific phospholipase D1)
- GPR18 (G protein-coupled receptor 18)
- GYG2 (glycogenin 2)
- H4C4 (H4 clustered histone 4)
- HACD3 (3-hydroxyacyl-CoA dehydratase 3)
- HDAC2 (histone deacetylase 2)
- HS3ST1 (heparan sulfate-glucosamine 3-sulfotransferase 1)
- IDH2 (isocitrate dehydrogenase (NADP(+)) 2)
- JUN (Jun proto-oncogene, AP-1 transcription factor subunit)
- LBR (lamin B receptor)
- LMF2 (lipase maturation factor 2)
- MAP3K4 (mitogen-activated protein kinase kinase kinase 4)
- MICOS10P1 (MICOS10 pseudogene 1)
- MIR9-1HG (MIR9-1 host gene)
- MPC1 (mitochondrial pyruvate carrier 1)
- MROH9 (maestro heat like repeat family member 9)
- NIBAN1 (niban apoptosis regulator 1)
- NOP14-AS1 (NOP14 antisense RNA 1)
- NOSIP (nitric oxide synthase interacting protein)
- PARP2 (poly(ADP-ribose) polymerase 2)
- PGGHG (protein-glucosylgalactosylhydroxylysine glucosidase)
- PLA2G15 (phospholipase A2 group XV)
- PLS1 (plastin 1)
- PRKAR1A (protein kinase cAMP-dependent type I regulatory subunit alpha)
- PRKAR1B (protein kinase cAMP-dependent type I regulatory subunit beta)
- PRSS23 (serine protease 23)
- PSME1 (proteasome activator subunit 1)
- PTK2B (protein tyrosine kinase 2 beta)
- RETREG2 (reticulophagy regulator family member 2)
- RPS6 (ribosomal protein S6)
- SESN1 (sestrin 1)
- SLC1A4 (solute carrier family 1 member 4)
- SLC2A6 (solute carrier family 2 member 6)
- SLCO5A1 (solute carrier organic anion transporter family member 5A1)
- SNCA (synuclein alpha)
- SND1-IT1 (SND1 intronic transcript 1)
- STK10 (serine/threonine kinase 10)
- TIMELESS (timeless circadian regulator)
- TP53 (tumor protein p53)
- WASF3 (WASP family member 3)
- WASHC3 (WASH complex subunit 3)
